Gene list: pyrazinamide 1046 mouse GSE48027 sample 3326
Species: Mus musculus
Database: Enrichr library Drug Perturbations from GEO
Study: GSE48027
Set type: genes differentially expressed after treatment with a drug or compound
Resource: http://www.ncbi.nlm.nih.gov/geo/

Up-regulated or higher (278):
1700003E16Rik, 1700024G13Rik, 2010001K21Rik, 5730408K05Rik, 9130230L23Rik, Acot1, Acta2, Actc1, Actg2, Actn2, Adam28, Adamts5, Adh7, AK129341, Ak7, Ak9, Aldh1a1, Aldh3a1, Mak, Ankrd45, Aox1, Armc3, Asb14, Atp6v1b1, AY036118,
B930036N10Rik, Bbof1, BC048546, Bmpr1b, Bmx, Bpifa1, Bpifb1, C030017K20Rik, C030048H21Rik, Calml3, Calml4, Caps2, Catip, Ccdc146, Ccdc162, Ccdc170, Ccdc180, Ccdc187, Ccdc30, Ccdc81, Cd209f, Cdhr3, Cep70, Ces1d, Ces1f,
Cfap100, Cfap161, Cfap206, Cfap221, Cfap251, Cfap263, Cfap276, Cfap299, Cfap43, Cfap44, Cfap46, Cfap47, Cfap54, Cfap61, Cfap65, Cfap70, Cfap74, Cfap77, Cfap91, Cfap96, Chad, Chrm2, Cimap1b, Cimap3, Cimip2b,
Cimip2c, Clic6, Clxn, Cnn1, Ctxn1, Cyp1a1, Cyp2a5, Cyp2s1, Cyp4a12a, Cyp4a12b, Cyp4b1, Cyp4f15, Cytl1, Daw1, Dcdc5, Ddo, Dnaaf11, Dnah1, Dnah10, Dnah12, Dnah2, Dnah3, Dnah5, Dnah6, Dnah7b,
Dnah9, Dnai1, Dnai2, Dnai3, Dnai4, Dnai7, Dnali1, Drc12, Drc3, Drc7, Dydc1, Efcab6, Efhc1, Elmod1, Enkur, Eno4, Erich2, Erich3, Fabp4, Fam161a, Fam47e, Fam81a, Fank1, Fbxl13, Fgfr3,
Fgfr4, Fhad1, Fmo2, Fmo3, Frmpd2, Gm12695, Gm973, Gsn, Gsta3, Hamp, Hoatz, Hydin, Ift81, Igfbp5, Inmt, Iqcg, Itga8, Itprid1, Kif21a, Kif27, Kndc1, Ldlrad1, Lgr6, Lrrc10b, Lrrc23,
Lrrc26, Lrrc36, Lrrc43, Lrrc51, Lrrc74b, Lrriq1, Lypd2, Mapk15, Mb, Meg3, Mir100hg, Mir10a, Mir23b, Mir99a, Mtcl2, Myh11, Myh6, Myl3, Myl4, Myl7, Myl9, Myom1, Myom2, Myoz2, Nek5,
Nme5, Nme9, Nppa, Odad1, Odad4, Or9m1b, Osbpl6, P2rx6, Pcolce2, Pcp4l1, Pih1d2, Pir, Pln, Pon1, Porcn, Ppil6, Ppp1r42, Ptpru, Ptprz1, Ptrh1, Rabl2, Rasgrp2, Rgs22, Riiad1, Rmrp,
Rnu12, Rnu1b6, Rnu5g, Rp1, Rs5-8s1, Rsph1, Rsph4a, Ryr2, Scarna13, Scarna17, Scgb1c1, Scgb3a1, Scgb3a2, Scn3a, Sec14l3, Six1, Slc16a11, Slc28a3, Slc5a8, Smpx, Snora23, Snora24, Snora3, Snora30, Snora31,
Snora33, Snora44, Snora5c, Snora61, Snora73a, Snora74a, Snora7a, Snord118, Snord15a, Snord15b, Snord3a, Snord3b4, Snord49b, Snord68, Snord82, Sox2, Spa17, Spag17, Spag6, Spata17, Spata18, Spef2, Stk33, Sult1d1, Syngap1,
Syt10, T2, Tagln, Tbata, Tcp11, Tff2, Tmem212, Tmem232, Tnnc1, Tnni3, Tnnt2, Tnxb, Tpm2, Tspan1, Ttc14, Ttc16, Ttc21a, Ttc29, Ttll6, Ttn, Tymp, Ubxn11, Ulk4, Unc79, Vwa3a,
Vwa3b, Wdr93, Zbbx

Down-regulated or lower (322):
Dnajb9, Slc7a11, Gzmb, Hmmr, Gm10484, Alkal1, Igkv8-30, LOC100505155, Gpr141, Cxcr6, Tvp23a, Igkv4-68, Mup3, Cd300ld, Gpr33, H2ac15, Vamp7, Pla2g7, Ccl6, Saa3, Ddias, Igkv19-93, Il1a, Tnfaip2, Acod1,
Fgl2, Clec7a, Rab32, Manea, Ccl21f, Ciao2a, Bst1, Mis18bp1, Serpine1, Tlr2, Rgs1, Igkv1-135, Or4a76, Ap1s2, Ndnf, Ccl3, Tagap, Ndrg1, Serpinb10, LOC435333, E330013P04Rik, Vmn2r87, Bscl2, Cd200r4, Zfand2a,
Ifitm6, Art2b, Slc2a6, Mup7, Slc1a2, Erv3, Npl, Igk-V1, Slc6a14, Igkv10-96, Igkj1, Tgfbi, Cd4, Bhlhe40, Tnfrsf23, Gcsam, Inhba, LOC100048884, Eaf2, C1qb, Ighg3, Sectm1a, Phlda1, Igkv1-117, Trav3n-3,
Kcnj2, Igh-VJ558, Ostm1, Chl1, Cxcl10, Ighv1-53, Lpcat2, Ndufb6, Sdf2l1, Igsf6, Igkc, Pclaf, Slpi, Ccl5, Coxfa4l3, Olr1, Ncapg, Klrg1, Gpr84, Clec4n, Igkv6-15, Ccl8, S100a8, Cd14, Fst,
Upp1, Mrgpra9, S100g, A2m, Cxcl5, Gda, Cript, Cd96, Mmp12, Ccl9, Igkv6-20, Aoah, Slfn4, Smpdl3b, F630111L10Rik, Derl3, Glrx, Vnn1, Igh-VX24, Trgv2, IL1F9, Serpind1, C1s2, Serinc2, Ighv14-2,
Gprc5a, BC023105, Vat1, Tlr13, Il33, Fcgr4, Plscr2, Mlkl, Ms4a6d, Rsad2, Mybl1, Tpmt, C1qc, Lox, Cip2a, Trat1, Igkv9-120, Igkv4-80, Gbp2b, Gm5424, Clec4d, Igkv4-55, Serpinb6b, Cd177, Tc2n,
Pla1a, Hal, Ccl2, LOC637260, Slc6a12, Cxcr2, Igkv6-23, Ska3, Plekhs1, Shcbp1, Tax1bp3, B3gnt3, Cd68, Papss2, Cysltr2, Pla2g1b, Cd3g, Gm12250, Msr1, Pilra, Ptafr, Ccnb1, Tlr8, Wfdc17, Capn11,
Il1b, Atp1a3, Smpdl3a, Cftr, Igk-V28, Ctse, Gbgt1, V165-D-J-C mu, Trappc2b, Mup2, Uprt, P4ha3, Ccna2, Itgam, Tnfrsf17, Ccr1, Sap30, Slc7a8, Errfi1, Clec4e, Cd200r1, Bub1, Sgo2a, Igkv4-59, Or13a27,
Slc31a2, P2ry13, Cpxm1, Ighv3-6, Ch25h, Igkv5-43, Mir146, Jchain, Fpr2, Ckap2, Ca13, Nox1, Esco2, Rgs13, Il6, Tigit, Lrg1, Cxcl11, Pdcd1lg2, Il12rb2, C5ar1, Adck1, Ptges, Trbv1, Pilrb2,
Orm1, Ifit1, Cxcl2, Nos2, Ifng, Cnn3, Rrm2, Fcer1g, H2bc14, Gm4841, Clmp, Gbp2, Trem1, Zfp931, Ighv1-26, Ubd, Aicda, Adgre4, Cyp7b1, Apoc1, Pilrb1, Trgv6, Batf2, Asf1b, Ifi202b,
Clec4a1, Mmp8, Parm1, Ighv1-72, Sprr1a, Scimp, Ppt1, 2410024N13Rik, Ccnb2, Nkg7, Slc26a4, LOC433053, F5, Slc6a20a, Mmrn1, Klra17, Sh2d1a, Hsd11b2, Dapp1, Cdkn1a, Trem3, Serpina1c, Ifit2, Lamp3, Oas3,
Clec5a, Igkv8-19, Or2aj4, Gm8221, Ido1, Kif15, Fpr1, Tifa, Klra2, Rnf149, Apol6, LOC100038947, Hcar2, H2ac4, Kpna2, Gbp6, H2-M2, Tnfrsf9, F10, Lcn2, Clec4a3, Cenpn, Itgb6, Atp6v0d2, Ect2,
Ighm, Timp1, Ly96, Ifit3b, Apol7c, Slamf8, Ptgs2, Igkv4-91, Gatm, Gzmk, Serpinb9, Slc11a1, Scin, Gm6194, Ccl7, Il1rn, Rfc4, Csf2rb2, Sfrp1, Casp1, Klrb1b, Tnip3
